Gene list: Aspirin-35 mg/kg in Corn Oil-Rat-Liver-5d
Species: Rattus norvegicus
Database: Enrichr library DrugMatrix
Set type: genes differentially expressed in rat or human cells and tissues after a compound
Resource: https://ntp.niehs.nih.gov/drugmatrix/

Up-regulated or higher (236):
Abcb11, Abhd8, Acaa1b, Acaa2, Acat1, Acsl4, Adi1, Adprs, Agxt2, Aifm1, Akr1d1, Alb, Aldh6a1, Ammecr1l, Ankrd13c, Anp32a, Anxa1, Apcs, Apoa2, Apoa5, Arl1, As3mt, Atp5f1a, Atp5mc3, Bkgd,
Bri3, Btbd1, C13h1orf115, C2, C4bpa, C5h1orf50, C8b, C9, Canx, Cd1d1, Cd302, Cdc42, Cdkn2c, Cdo1, Cela1, Cept1, Ces1c, CES5, Cfap20, Cfi, Cib2, Cks1b, Clpx, Cmpk1, Cops9,
Cp, Cpt1a, Crem, Ctsf, Ctsh, Cycs, Cyp2a2, Cyp2c11, Cyp2c22, Cyp51, Ddc, Dhtkd1, Dpys, Dram2, Dstn, Eif4e, Emc10, Fabp7, Fam98a, Fetub, Fmo3, Fth1, G0s2, G3bp2, G6pc1,
Gc, Gk, Glod4, Glyatl2, Golga7, Gsta2, Gstm1, Gsta3, Hacd2, Hacl1, Hadh, Hao2, Havcr1, Herpud1, Hmgb1, Hnrnpk, Hp, HSD3B, Iars1, Icam1, Immt, Isca2, Itih3, Ivns1abp, Kansl1l, Kat2b,
Klf9, Pnp, Kynu, Lcat, Lipc, LOC120101643, LOC679725, LOC685548, Lrp11, Lsr, Ltap1, Macrod1, Map2k5, Mapk6, Mat1a, Mbl1, Mpc1, Mrfap1, Mrps25, Mrps7, Mtss1, Naxd, Ndufa10l1, Ndufa5, Ndufb11,
Ndufv2, Nedd8, Neurl2, Cbfb, Nme2, Nnt, Npm1, Nr1h4, Nr1i2, Nudt4, Nupr1, Osbpl9, Otc, P4hb, Parl, Paxx, Pbld1, Pdia3, Pdia4, Pemt, Pgrmc1, Pitpnb, Plau, Plrg1, Pmpca,
Pnrc2, Polg2, Polr2g, Pon1, Ppa1, Ppcs, Ppp1cb, Ppp1cc, Ppp1r3c, Prdx4, Prg2, Prps1, Psma4, Psme2, Pum3, Pyroxd2, Rbm25l1, Reln, RGD1563521, Rhoa, Rnf10, Rpl18, Rpl23, Rpp14, Rps20,
Rps8, Rpsa, Rsl1d1, S100a9, Scp2, Sec22b, Selenoi, Selenop, Selenow, Sephs2, Serpina3c, Serpina3m, Serpina3n, Serpind1, Shmt2, Slc10a1, Slc2a2, Smim14, Smpd1, Snrpel1, Sparc, Spcs3, Spp2, Srek1ip1, St3gal6,
Stard10, Sult1b1, SULT1C1, Sult1e1, Tacr1, Taldo1, Tbca, Tcp1, Timcc, Tmed10, Tmed2, Tmed7, Tmed9, Tmem11, Tmem183a, Tmpo, Tprg1l, Tram1, Trim27, Tspan12, Tusc3, Txn1, Txnip, Ube2b, Ubr7,
Ugt2b15, Use1, Vps25, Vtn, Washc3, Wdr12, Xirp1, Yrdc, Ywhae, Zfand6

Down-regulated or lower (364):
Abcc2 Abcc6 Abhd14b Abi1 Acadl Acadvl Acox1 Acsl1 Acss2 Acta2 Acy1 Adh1c Adipor2 Adora3 Agpat2 Agt Ahcy Ak3 Akap17a Akr1a1 Akr1c14 Akr7a3 Alad Aldh3a2 Anapc11
Ang Anpep Aox1 Apoa1 Apoc1 Apoe Arap1 Arhgef19 Asgr2 Asic3 Atp2b1 Atp5f1c Atp5f1d Atp5mc1 Atp5mc2 Atp5po Avpr1a Azgp1 Baat Babam2 Banf1 Bcap31 Brd2 Bsg Btg2
C17h6orf62-ps1 C18h18orf32 C1qa C1qb C4bpb C5l1 Ca3 Calm2 Capn15 Carhsp1 Cavin3 Cbs Ccl6 Cd14 Cd74 Cdh1 Chpt1 Chst10 Cideb Cisd3 Clu Cmbl Cmtr1 Coa5 Comt
Copz1 Cox5a Cox7b Cpa1 Cpn1 Cpne3 Csrp1 Ctdsp1 Cth Cuta Cxcl12 Cxxc5 Cyb5a Cyp1a2 Cyp2c6 Cyp2e1 Cyp3a18 Cyp3a23-3a1 Cyp4f6 Cyp7a1 Dapk1 Dcxr Ddx6 Degs1 Dexi
Dgat2 Dhrs3 Diaph1 Dnajc3 Dpp4 Dusp2 Dusp3 Ece1 Eci3 Eef1b2 Eef2 Ehhadh Eif2s2 Enpp1 Ephx1 Esd Etfb F5 Faap24 Fads1 Fads2 Fahd2a Fam120a Fasn Fbp1
Fbxw5 Fdft1 Fgb Fmo5 Foxa3 Ftcd Furin Gabarap Galnt2 Gbe1 Gcgr Gck Gclc Gda Ghdc Gjb1 Glod5 Glul Gnmt Gstt3 Haao Hadhb Hand1 Hectd1 Helz2
Hmga2 Hmgcr Hnrnpm Hprt1 Hrg Hspa5 Hspa8 Ibsp Id2 Inhbe Insig2 Irf2bpl Itih4 Kank1 Katnbl1 Kcna2 Kdelr1 Khk Kmo Kmt2b Lage3 Lamtor1 Ldha Ldhal1 Lman1
Lmbrd1 LOC100125365 LOC120102456 Lrp1 Lrp6 Lrpprc Ltbp4 Lypla1 Mag Manf Med1 Mgat3 Mgst1 Mmp2 Mpp1 Mrpl15 Mrps14 Mrps16 Mrps35 Mrps5 Msmo1 Msrb1 Mtarc1 Mvk Myh9
Napa Ncln Ndel1 Ndufa3 Ndufaf8 Ndufb5 Ndufb8 Nedd4 Nfe2l2 Ninj1 Nit1 Nit2 Nlgn2 Nptxr Nr1h3 Nrep Nsdhl Nubp1 Orm1 Osgin1 P2ry2 Pabir1 Pah Papss1 Papss2
Pck1 Pcmtd2 Pecr Perp Pex5 Pfdn5 Pgap6 Pgk1 Phb2 Phlda3 Pigr Pklr Plaat3 Plbd2 Plg Plpp3 Pmvk Pnrc1 Popdc2 Ppdpf Ppp4r3a Prdx1 Prelid1 Prlr Proc
Prodh1 Prodh2 Prph Psma2 Psma5 Psma6 Psmb3 Psmd2 Psmd4 Psme4 Psph Ptprj Pts Pxmp2 Rab5if Rack1 Rarres2 Rbm8a Rbp1 Rcl1 Reep6 Retsat Rexo2 RGD1561181 RGD1564906
RGD1565157 Rmnd5a Rnase4 Rnf19a Rnls Rpl10 Rpl10a Rpl12 Rpl32 Rpl39 Rps10 Rps11 Rps15 Rps17 Rps19 Rps3a Rps6 Rrp7a RT1-Da Samm50 Sars1 Scn4a Sdc2 Sdhb Sdhd
Selenbp1 Selenof Serping1 Serpini2 Sert1 Sigmar1 Slc19a2 Slc22a18 Slc22a7 Slc25a3 Slc38a4 Slc66a2 Slco2b1 Slpi Smad5 Snw1 Sod1 Son Sptbn1 Srd5a1 Stac3 Stmp1 Stt3b Sult1a1 Sult2a1
Sumo3 Sypl1 Tars1 Tgm2 Tln1 Tln2 Tm4sf4 Tmem14c Tmem150a Tmem176a Tmem205 Tmem256 Tnf Tnfaip1 Tollip Tpsb2 Tpt1 Tsc22d1 Tspan31 Tst Tubb4b Tyrobp Ugp2 UGT1A6 Upb1
Urah Vamp4 Vdac2 Vegfa Vkorc1 Vmp1 Vps51 Vrk3 Wbp1l Ybx1 Zfhx4 Zfp36 Zfp36l1 Znrf1
